Organism: Homo sapiens
Source: Harmonizome dataset Tahoe Therapeutics Tahoe 100M Perturbation Atlas
Set type: drug perturbation
Association: gene-drug perturbation associations by differential expression of gene following drug perturbation
Measurement: gene expression by RNA-seq

Increased expression (100):
- ANKRD28 (ankyrin repeat domain 28)
- TXNRD1 (thioredoxin reductase 1)
- ZNF292 (zinc finger protein 292)
- EEF2 (eukaryotic translation elongation factor 2)
- DST (dystonin)
- MACF1 (microtubule actin crosslinking factor 1)
- PDE4D (phosphodiesterase 4D)
- TPX2 (TPX2 microtubule nucleation factor)
- FAM3C (FAM3 metabolism regulating signaling molecule C)
- TOP2A (DNA topoisomerase II alpha)
- DIAPH3 (diaphanous related formin 3)
- MYH9 (myosin heavy chain 9)
- BIRC3 (baculoviral IAP repeat containing 3)
- HNRNPU (heterogeneous nuclear ribonucleoprotein U)
- PBX3 (PBX homeobox 3)
- ECT2 (epithelial cell transforming 2)
- ITGB1 (integrin subunit beta 1)
- ITPR2 (inositol 1,4,5-trisphosphate receptor type 2)
- CHD1 (chromodomain helicase DNA binding protein 1)
- ERC2 (ELKS/RAB6-interacting/CAST family member 2)
- ADAM10 (ADAM metallopeptidase domain 10)
- UACA (uveal autoantigen with coiled-coil domains and ankyrin repeats)
- ARHGEF12 (Rho guanine nucleotide exchange factor 12)
- ATP13A3 (ATPase 13A3)
- ANLN (anillin, actin binding protein)
- YAP1 (Yes1 associated transcriptional regulator)
- PPFIBP1 (PPFIB scaffold protein 1)
- NAMPT (nicotinamide phosphoribosyltransferase)
- TBC1D5 (TBC1 domain family member 5)
- GBE1 (1,4-alpha-glucan branching enzyme 1)
- ASH1L (ASH1 like histone lysine methyltransferase)
- PKM (pyruvate kinase M1/2)
- CENPF (centromere protein F)
- ANKRD36 (ankyrin repeat domain 36)
- CD44 (CD44 molecule (IN blood group))
- MSN (moesin)
- RTN4 (reticulon 4)
- HSP90AA1 (heat shock protein 90 alpha family class A member 1)
- SLMAP (sarcolemma associated protein)
- TBC1D8 (TBC1 domain family member 8)
- ANKRD36C (ankyrin repeat domain 36C)
- STK24 (serine/threonine kinase 24)
- SIN3A (SIN3 transcription regulator family member A)
- RNF145 (ring finger protein 145)
- CSNK1A1 (casein kinase 1 alpha 1)
- CALM2 (calmodulin 2)
- FNDC3B (fibronectin type III domain containing 3B)
- NBAS (NBAS subunit of NRZ tethering complex)
- EPAS1 (endothelial PAS domain protein 1)
- NAV2 (neuron navigator 2)
- NCOR1 (nuclear receptor corepressor 1)
- DYNC1H1 (dynein cytoplasmic 1 heavy chain 1)
- DGKD (diacylglycerol kinase delta)
- STAT1 (signal transducer and activator of transcription 1)
- CKAP2 (cytoskeleton associated protein 2)
- HNRNPA2B1 (heterogeneous nuclear ribonucleoprotein A2/B1)
- DERA (deoxyribose-phosphate aldolase)
- BIRC2 (baculoviral IAP repeat containing 2)
- NUP58 (nucleoporin 58)
- GOLGA4 (golgin A4)
- HSP90AB1 (heat shock protein 90 alpha family class B member 1)
- OGA (O-GlcNAcase)
- SETD5 (SET domain containing 5)
- PRELID2 (PRELI domain containing 2)
- RB1CC1 (RB1 inducible coiled-coil 1)
- GAPDH (glyceraldehyde-3-phosphate dehydrogenase)
- RBM39 (RNA binding motif protein 39)
- CKAP5 (cytoskeleton associated protein 5)
- NCAPG2 (non-SMC condensin II complex subunit G2)
- NCAPD2 (non-SMC condensin I complex subunit D2)
- FNIP1 (folliculin interacting protein 1)
- CEP295 (centrosomal protein 295)
- SMYD3 (SET and MYND domain containing 3)
- IGFBP3 (insulin like growth factor binding protein 3)
- CEP250 (centrosomal protein 250)
- UBR5 (ubiquitin protein ligase E3 component n-recognin 5)
- CKAP2L (cytoskeleton associated protein 2L)
- AKAP13 (A-kinase anchoring protein 13)
- XPO1 (exportin 1)
- PUM2 (pumilio RNA binding family member 2)
- RAD51B (RAD51 paralog B)
- CASP4 (caspase 4)
- HMMR (hyaluronan mediated motility receptor)
- ASPM (assembly factor for spindle microtubules)
- YBX3 (Y-box binding protein 3)
- MKI67 (marker of proliferation Ki-67)
- EIF3A (eukaryotic translation initiation factor 3 subunit A)
- ZFC3H1 (zinc finger C3H1-type containing)
- CEP95 (centrosomal protein 95)
- LDLR (low density lipoprotein receptor)
- CENPE (centromere protein E)
- TRIP12 (thyroid hormone receptor interactor 12)
- SREK1 (splicing regulatory glutamic acid and lysine rich protein 1)
- DSCAM (DS cell adhesion molecule)
- CLTC (clathrin heavy chain)
- IL1RAP (interleukin 1 receptor accessory protein)
- PRPF8 (pre-mRNA processing factor 8)
- ENO1 (enolase 1)
- RBM33 (RNA binding motif protein 33)
- USP9X (ubiquitin specific peptidase 9 X-linked)

Decreased expression (100):
TPT1, HMGA2, ZSWIM6, INTS6, TMSB10, SERPINE2, HSPA5, ZC3HAV1, PLOD2, MTHFD1L, PTMA, HSP90B1, MT2A, SLC38A2, AEBP2, N4BP2L2, SH3KBP1, EIF1, EGR1, RALY, NUFIP2, RPLP1, SQSTM1, CD55, KCNMA1,
RPL35A, RABGEF1, BTG1, PODXL, PMEPA1, IGF2, FUS, GNAS, FTL, PCED1B, LPP, ATG7, KLF3, ITGA3, RAI14, TANC2, COL5A1, RPS13, RPS17, IER3, UBB, HLA-B, PALM2AKAP2, ANGPTL4, EXT1,
NLK, SKI, BMPR2, RPS27A, ZKSCAN1, DLGAP4, RPL37, PCNX4, RAB1A, RPL23, RPLP2, RPL36, CDH4, SDCCAG8, PRR16, IARS1, AHNAK, RPL9, NRG1, PTPRG, HSPH1, ZBTB20, B2M, JAZF1, RPS8,
IRAK2, RPS3, DCBLD2, UBE2E2, TIMP1, PRKCA, RPL37A, C6orf62, RPL34, HIVEP2, TTC19, WNT2B, ITGAV, JUN, SPOCK1, FAM177A1, POFUT4, IGF2BP2, TLE4, EGFR, CANX, PURA, CAVIN1, SERPINE1, ETV6

Gene list: Tirabrutinib_SW 1271
Tirabrutinib perturbation in SW 1271 cell line (Tahoe Therapeutics)
